Organism: Homo sapiens
Source: Harmonizome dataset LINCS L1000 CMAP CRISPR Knockout Consensus Signatures
Set type: gene perturbation
Association: gene-gene associations by differential expression of gene A following perturbation of gene B
Measurement: gene expression by L1000 assay

Increased expression (250):
DNAJA3, ADO, BMP4, SFRP1, TMSB15A, RPS4Y1, PROM1, CA2, CXCL14, SLC39A14, ARNT2, HS2ST1, GATM, ACKR3, PRKD3, REEP1, RTN1, CHST15, KIF20A, RET, UBR7, STK10, CD40, NTRK2, DMD,
CXCL12, L1CAM, CALML5, SOX9, KAZN, GBP1, CRISP3, CPS1, PTGER4, GJA1, MYBL1, HEY1, HK1, GPM6B, GSTM3, CLGN, SLC6A8, ORC1, NMU, HNRNPD, SYNM, PPIF, CDC7, FOXN3, TIMM22,
ATP1A1, TPD52, FABP4, NUDT9, PLAT, GRIA2, HMGCS2, MTCL1, KCNK3, TARDBP, SUPV3L1, RTN2, EEF1A2, VCAM1, CDC20, PRC1, SUB1, PDLIM3, FGFR3, FABP7, ISL1, CD36, CRIP2, DNMT3B, DLK1,
SLC20A1, MAT2A, METRN, HYOU1, MB, NTS, ZNF395, HERPUD1, DKC1, INSM1, AGT, ANK2, TKTL1, LCP1, APOB, MCM2, DPYSL3, DHFR, TLE4, ATP1A2, HSD17B2, PCSK6, PDGFRL, ANOS1, KDM5D,
GUSB, PDZRN3, EGR2, LIG1, ABCA8, LRP2, HHEX, S100A7, KARS1, EIF1AY, SRPX, TOP2A, CBFB, TMED5, IMPA2, HK2, POGLUT2, PTPRZ1, KIF18B, EPB41L4B, TUBA1A, PGRMC2, CSRP2, AQP1, CENPE,
ARL6IP1, PRDX2, S100A4, SOX11, NETO2, PTCH1, LMO2, SDC1, FSTL1, RUVBL1, IRAK1, CNTN1, AZGP1, PLXNA2, TPH1, CNR1, MCAM, SHOX2, SEMA6A, HBB, USP1, RRM2, TMEM165, OAT, EHHADH,
MELK, CDKN2C, HILPDA, CDCA4, AIMP1, TSPAN7, SERPINE2, SLC2A10, ARHGAP29, PDGFRA, RHOBTB3, TFAP2A, EIF4E, PDIA3, PAQR4, SLC4A4, OXCT1, TWIST1, GINS1, PRPF4, CCNF, SLC25A15, PAX6, TNFSF13B, KHDRBS3,
VCL, NOAZFP, PKP2, MTHFD1, HNRNPA3, SERBP1, VLDLR, IDH2, AGPAT5, TMEM158, GAL, OLFML2A, LYZ, ACO2, LRIG1, CCP110, LIPG, MCM5, DAXX, PHGDH, RAP1GAP2, PAFAH1B1, MAP7, ADCY9, CLINT1,
CRELD2, HAUS7, DIO1, VDAC3, KIF15, CELSR1, SACS, SLC16A1, DEK, ZW10, ITPRID2, NR2F1, PIP, TCTA, CPE, FANCI, CCNE1, RMI1, PPP1R3C, PLCXD1, PSD3, CNN3, HELLS, GOLM1, NUP93,
COL14A1, CHN1, CCNE2, ICMT, TYRP1, SPAG6, PRPS2, UBE2D3, TK1, PTK2, MSH2, CCDC47, SEC14L1, CXCR4, PRIM1, HSPA9, LRRC17, TMA16, FKBP1B, FOXM1, NCAPH, FBLN2, SERHL2, GPRC5B, MCM6

Decreased expression (249):
HSPB1, SPRED2, XIC, FIS1, ALOX5AP, CCL20, HSPA1A, LCN2, STEAP1, CXCL8, WFDC2, MMP1, CTSZ, CD9, S100A11, EMX2, LSM5, FOLR1, CDKN1A, DEFB1, RBM47, LY96, BIK, CYP4B1, TPSAB1,
PERP, PFDN4, KRT18, SCNN1A, LYRM4, IFI27, EMP1, AKR1C2, POLR1D, GPRC5A, ZNF430, ALDH3B1, ASNS, AGR2, ZNF277, CCND1, CLEC11A, SIRT3, ETHE1, EPS8, IGFBP2, CEL, ABHD4, MNAT1, H2BC5,
TRIP6, ZNF394, AP1S1, ELF3, KLK10, POLDIP2, KYNU, LBH, INPP4B, MMP7, SLC7A11, SLC6A14, ARPC3, CYBA, RNF141, TLR4, YBX3, ZMAT3, AIM2, MMP3, CXCL13, H2BC12, MZB1, RELB, IPCEF1,
HTR2B, ZKSCAN1, COPS7A, R3HDM4, IL1B, KLK11, IL6R, KMT5B, CXCL5, RPL36, TM4SF1, LYPD1, PFDN5, TGFBR2, ZBTB16, TNFAIP8, AREG, TSPAN1, BCL3, UBE2L6, PGGHG, CITED2, RNASE3, TNFSF10, BPGM,
GCNT3, SAMD9, SPON2, TNFSF13, THBS4, ZNHIT1, MVP, UEVLD, CFB, RAB32, PLIN3, PLAUR, BAG2, TPM4, RIOK3, MS4A4A, NOTCH3, FCER1G, RARRES2, FPR1, CSTB, RIT1, GOLT1B, POLR2J, APOC1,
IL7R, RRAS, NEDD8, LAMC2, INAVA, AKR1C1, OAS1, PMEPA1, ELL2, LPXN, ATP5F1E, DAPK1, SERPINB1, YPEL5, IFITM1, AKAP8L, KLHL24, NQO1, AAMDC, HOXB2, BBLN, NPC2, MARCHF2, NME1, SEM1,
MYB, FYB1, CSTA, MS4A6A, LAIR1, CEMIP, HSD17B12, SLC38A6, EIF3M, ABI1, IFITM2, STYXL1, CD163, CD3D, DOK5, TP53I3, CD151, ADAMTS1, GUSBP3, LPAR6, HEBP2, OGA, LAMB3, RBKS, MTF2,
UQCRH, VSIG4, QPCT, ITGA4, SERPING1, FAXDC2, SKAP1, RPS26, YIPF5, ZBED2, UBE2H, AKIRIN1, PMAIP1, ABCG2, AZU1, STON1, AKAP9, PLCB1, NDUFB7, LTBR, CEACAM6, MALL, KLF6, CA12, TMEM14B,
GYPC, VAMP5, DSP, SULF1, ADORA3, SH3TC1, SELENOP, BPIFA1, CD55, SSR1, EPX, F8, ACP1, RPL36AL, S100A2, LTBP2, CNPY3, DSTN, PHLDA2, WT1, ATP5MC2, RND1, PMS2P3, MRPL33, CASP7,
ITM2C, SLA, MRPL23, SNHG32, MCOLN1, GATAD1, GADD45B, NDUFS8, BUD31, CD3E, BTG2, GTF2H5, AP1S2, RPS27L, PRKCH, HMOX1, ATP5MF, ABCG1, CHMP4A, SLC67A1, IFT20, JUNB, ABCC3, CTSB

Gene list: ASGR1
asialoglycoprotein receptor 1. This gene encodes a subunit of the asialoglycoprotein receptor. This receptor is a transmembrane protein that plays a critical role in serum glycoprotein homeostasis by mediating the endocytosis and lysosomal degradation of glycoproteins with exposed terminal galactose or N-acetylgalactosamine residues. The asialoglycoprotein receptor may facilitate hepatic infection by multiple viruses including hepatitis B, and is also a target for liver-specific drug delivery. The asialoglycoprotein receptor is a hetero-oligomeric protein composed of major and minor subunits, which are encoded by different genes. The protein encoded by this gene is the more abundant major subunit. Alternatively spliced transcript variants encoding multiple isoforms have been observed for this gene. [provided by RefSeq, Jan 2011] (NCBI Entrez Gene Database, 432)
Link: https://ncbi.nlm.nih.gov/gene/432
